Organism: Homo sapiens
Source: Enrichr library LINCS L1000 Chem Pert
Set type: genes differentially expressed after treatment with a drug or compound
Resource: https://clue.io/

Up-regulated or higher (65):
CACNA1I, DYRK1B, INPP4A, KCTD12, PREPL, XPNPEP1, EP300, MTMR7, APOOL, IFT81, ASF1A, PTGDR, GNAT1, PDGFRL, EDEM1, CYP51A1, PRDM5, ARID4B, ASAP2, RBKS, PTPRJ, ATXN10, SLC1A4, BCAR3, COL11A1,
GSTZ1, LMO4, GNA15, CDC14A, CD40, DNAJC6, HUNK, IL22RA1, NRP1, AP1M2, SMC3, OGT, ALDH2, ATXN2L, CASKIN2, GABPB1, TDP2, PIGF, MEIS3P1, GULP1, ASF1B, ANKRD12, ADAP1, HTR5A, PCCB,
ATP6V0E1, CSN1S1, AOX1, HAVCR1, ZNF821, IMPDH1, DCAF11, B9D2, NOP14-AS1, QKI, NFE2L1, CXXC1, PTMA, DTNA, FKBP1A

Down-regulated or lower (74):
ABHD2, ACTL8, ADCK2, ADCY2, AK2, ALX3, AMZ2, APBB2, APEH, APOF, ARFGEF1, ASGR2, ATG12, ATP6V0C, ATP9A, ATXN7L1, BAHD1, BAZ2A, BCAT2, BCR, BLNK, BLOC1S1, BRD4, BTBD7, C6orf62,
CC2D1A, CD209, CD59, CDC42BPA, CDC5L, CHD3, CTNNA1, CTSS, CTSZ, DAP, DCAF13, DHDDS, EI24, EPS8, FAM114A2, FAM234B, FUBP1, GM2A, HAUS7, HCG4, HESX1, KIF5C, LMX1B, ME2, NET1,
NPBWR2, OXCT1, PARP2, PEA15, PGRMC1, PLXNA1, PMP22, PPP2R5D, PTPRK, RFPL2, SLC25A16, SLC38A6, TCF20, TJP1, TSPAN4, ZNF365, ZNF783, ZNF79, ZNHIT2, ZNHIT6, ZSCAN12, ZSCAN16, ZYX, ZZEF1

Set: CPC020 A549 6H-chlorambucil-10.0
